Set: SHISA8
Species: Homo sapiens
Database: Harmonizome dataset CM4AI KOLF21J CRISPRi Gene Perturbation Atlas
Description: shisa family member 8 (NCBI Entrez Gene Database, 440829)
Set type: gene perturbation
Association: gene-gene perturbation associations by differential expression of gene A following perturbation of gene B
Measurement: gene expression by RNA-seq

Increased expression (265):
TRPV6, SHD, WDR93, IL2RA, SULT6B1, ZAP70, HLA-DPA1, MS4A5, GYS2, LDHC, TNFSF4, ASIC3, GDF9, TRPV5, NOTUM, GUCY2D, PTGER2, TNS4, LRRC70, CRX, TTLL2, LRRC72, LACTBL1, SERTM1, HIC1,
POPDC2, ANGPTL3, ANGPTL6, IFIT1B, SLX1A, BPIFC, RGPD5, PKP1, TMPRSS5, PDGFD, ASCL5, VPREB3, ZNF804A, PARVG, CCDC87, WNT16, PCDHGA12, FOXC1, BTBD19, ST8SIA4, PROC, GHRH, MUSTN1, PCDHB13, PLEKHG7,
OR2AT4, IL4, NECAB2, SLC6A4, USP26, ADGRG1, SERPINA11, KLRK1, MYH13, TMPRSS11D, XPNPEP2, TLE6, C5orf52, KLHL33, IZUMO1, LOC390937, PLCXD3, P2RY8, OVGP1, CLDN5, AMBN, TXNDC2, NXPH3, PDZD9, SLC22A13,
C7orf57, OLFM4, FMR1NB, DDTL, TAS1R1, TNFSF18, TNFSF13, FLI1, ADTRP, C8orf48, MIA, GLUD2, PRSS41, PDYN, INSRR, GPR151, OR2B6, NCF1, PKD1L1, TNFSF15, TAL2, PLET1, CDK20, P2RX3, TMPRSS4,
KLK12, TEX12, KLK2, SVOP, UTS2R, PTPN20, SPATA31H1, CIMIP4, SLC67A1, C11orf16, TMEM225B, CFAP73, ERLN, CYS1, GABRR1, CGB7, RSPH10B, ENTPD3, NUPR1, NT5DC4, AGAP2, PCDHAC2, MEIS1, OTP, GPRC6A,
OR9H1, DENND2D, CLEC18A, PDK4, LOC107986837, CRTAM, HLA-G, FOXF2, GSTA2, VAV1, DLX2, IP6K3, INCA1, DAW1, TCAP, SPMIP6, LY6G6D, GFY, ITGA8, CAMK2B, PTCRA, DNAJC22, NTSR2, DMTN, ZMYND12,
MAGEB17, MYH6, OR3A1, SPEM1, ROPN1B, FZD1, TBC1D28, SRGN, CD80, SULT1C4, LCP2, APOL1, OR56B1, SMLR1, VTCN1, TAF9B, FOXN4, PCDHGB4, PCDHGB2, HCRT, KLHL1, KCNS1, BTNL2, JAML, CABCOCO1,
CXCR4, S100Z, GLOD5, RTL5, GPR12, EBLN1, TENT5D, IL17REL, KCNK3, RSAD2, CH25H, GOLGA6L7, CFAP65, SMIM36, PLAC8L1, PPP4R4, CYP39A1, SHISAL1, POLE2, CLEC4C, RUVBL1, ZNF574, THBS4, GPT2, ARAP2,
SCN11A, CENPP, SLC41A2, CATSPERT, IGFBP7, CEP152, H3C13, FARSB, CARS1, NBN, ETNK1, RIMS2, SLC2A9, RGS17, PTPRM, ORM2, SOCS7, PSPN, NPNT, STAG3, ADHFE1, SARS1, BOP1, NUCB1, IGF1R,
THAP2, LAYN, CCDC169, EXOSC6, LRRFIP1, GGCT, IPPK, TSR1, KIF22, C11orf98, INPP4A, EML2, SPATA6, SUPT16H, GRAMD1B, IPO8, KPNA6, GOLGA5, HDAC11, SEC31A, COMT, PHEX, SLC25A10, STRN, WDR76,
MORC2, C2orf68, ZNF532, RAB5A, DGKA, MAK, ANKH, FLYWCH1, SETD7, EXTL3, NOL11, ASPH, FAM89B, LYAR, HNRNPM

Decreased expression (121):
THSD1, PNCK, REEP1, GSTM3, MPZL2, MITF, MRPS18C, HBQ1, CASKIN1, RPL26, ZNF225, ARMH3, ATG9B, NPPB, CNDP1, PLA2G4B, NFIX, CNTF, MAP10, CFAP157, ALPK2, KCNRG, NELL1, WAS, IL17D,
LOC105378220, CD38, SCARA5, LOXHD1, PAPOLB, UBXN10, FAM209A, GCSAM, TLR7, FAM178B, C1orf202, CYP2F1, PCDHA11, TSGA10IP, TNFRSF18, HEY1, GDPD4, EFCAB9, PCDH12, SNRPG, ATP6AP1, CLDN4, CMTM4, RND1, SLC22A2,
ACO2, SCAP, PIP4P1, CLASP2, MPHOSPH6, COX16, PCSK4, ANKRD65, SEMA3G, TPH2, LIPT2-AS1, POU2F3, TSTD2, UBE2J1, MAT2A, OGFOD2, CACYBP, TOP2A, ACTR6, MSANTD3, TFB2M, NABP2, PLBD1, PRSS12, ENOX2,
ZFTA, HTR1A, NUF2, INTS1, KIF4A, EFCAB7, SPATA17, C1orf35, DLG4, ESRRG, FOSL2, PDZD7, NPRL3, EDF1, ALOX5, SMIM8, IL18, NRIP2, ZNF563, GBA1, SPTLC3, SYTL3, RNF128, SOX7, CKS2,
UBAP2, UBXN4, ZNF304, METTL26, MMP17, TNNI3, LIN9, TXNDC9, RPRM, MORN2, DTX1, CCNE2, P4HA3, EGFR, LZIC, MBD4, KHNYN, GATM, CEP112, SLC29A4, DUSP5
